CRCGN012_HEPG2_24H:F16
Homo sapiens, Harmonizome dataset Carcinogenome Chemical Perturbation Carcinogenicity Signatures

adipamide 5.02 um perturbation at 24 h in HEPG2 (Carcinogenome)

Set type: small molecule perturbation
Association: gene-small molecule perturbation associations by differential expression of gene following small molecule perturbation
Measurement: gene expression by L1000 assay

Increased expression (26):
- PPARG (peroxisome proliferator activated receptor gamma)
- P4HTM (prolyl 4-hydroxylase, transmembrane)
- PPP1R13B (protein phosphatase 1 regulatory subunit 13B)
- NOTCH1 (notch receptor 1)
- CHN1 (chimerin 1)
- MOK (MOK protein kinase)
- ABHD6 (abhydrolase domain containing 6, acylglycerol lipase)
- RPL39L (ribosomal protein L39 like)
- IKZF1 (IKAROS family zinc finger 1)
- HOXA10 (homeobox A10)
- ANO1 (anoctamin 1)
- UBQLN2 (ubiquilin 2)
- MLLT11 (MLLT11 transcription factor 7 cofactor)
- CBR3 (carbonyl reductase 3)
- POLE2 (DNA polymerase epsilon 2, accessory subunit)
- JADE2 (jade family PHD finger 2)
- INPP4B (inositol polyphosphate-4-phosphatase type II B)
- GFOD1 (Gfo/Idh/MocA-like oxidoreductase domain containing 1)
- CHEK2 (checkpoint kinase 2)
- ABCA8 (ATP binding cassette subfamily A member 8)
- CSK (C-terminal Src kinase)
- INPP5E (inositol polyphosphate-5-phosphatase E)
- NUDT9 (nudix hydrolase 9)
- SLC25A20 (solute carrier family 25 member 20)
- CGRRF1 (cell growth regulator with ring finger domain 1)
- SRC (SRC proto-oncogene, non-receptor tyrosine kinase)

Decreased expression (17):
CCNB2 ENOPH1 LDHD SLC7A5 FGFR4 CHMP4B TSPAN4 ST6GALNAC2 PRPF4 GDF15 CDKN1B TLCD3A CCDC86 PDHX CAPN6 COL9A1 GNAS
